Set: Tnf siTNF mouse GSE31906 sample 1111
Species: Mus musculus
Database: Enrichr library Gene Perturbations from GEO
Study: GSE31906
Set type: genes differentially expressed after knockdown, knockout, mutation or overexpression of the named gene
Resource: http://www.ncbi.nlm.nih.gov/geo/

Up-regulated or higher (355):
1810065E05Rik, 6430548M08Rik, 9030619P08Rik, Adamts4, Adamts1, Adgre1, Adgrf1, Adm, AI607873, AI747448, Aif1, Ak4, Akr1b8, Akt3, Aldh1a3, Alox5ap, Amy2a4, Amy2a5, Angptl7, Ankrd1, Aoah, Apod, Apoe, Apol7c, Appl1,
Aqp4, Areg, Arf2, Aspn, Tat, AW112010, B3galnt1, B3galt5, BC025446, Bcl2a1a, Bcl2a1c, Bcl2a1d, Bcl3, Bcl6, Bst2, C1qa, C1qb, C1qc, C3, C3ar1, C4a, C5ar1, Calhm6, Camk2g, Capg,
Capn13, Casp12, Casp4, Ccdc71l, Ccl12, Ccl17, Ccl5, Ccl8, Ccn1, Cd14, Cd302, Cd38, Cd4, Cd48, Cd53, Cd55, Cd68, Cd84, Cd93, Cebpd, Ch25h, Chga, Chgb, Chil3, Chrdl2,
Clca4a, Cldn8, Clec4a1, Clec4a3, Clec4d, Clec4n, Clec7a, Cp, Cpne2, Crispld2, Ctps1, Ctrb1, Ctsk, Cxcl10, Cxcl12, Cxcl13, Cxcl16, Cxcl2, Cxcl5, Cybb, Ddah1, Dhrs9, Dhx58, Duox2, Duoxa2,
Dusp1, Dusp6, Ednra, Egr1, Ehd4, Lbp, Enah, Entpd1, Epha2, Ereg, Exoc6b, Fabp5, Fam3b, Fcer1g, Fcgr1, Fcgr2b, Fcgr3, Fcgr4, Fermt2, Ffar4, Fgl2, Fkbp5, Flnc, Fscn1, Fut2,
Fyb1, Gadd45b, Gadd45g, Gal, Gbp11, Gbp2, Gbp3, Gbp4, Gbp5, Gbp7, Gcg, Gch1, Gem, Gfap, Ggt5, Ggta1, Gm12250, Gmppb, Gna14, Gpnmb, Gprc5a, Grem1, Gsdmcl-ps, Gsdmd, H6pd,
Hbb-bt, Hbegf, Hck, Hk2, Hmox1, Hp, Hpse, Hspa2, Hspb7, Hspb8, Ido1, Ier3, Ifi205, Ifi211, Ifi27l2a, Ifi47, Ifit1, Ifit2, Ifit3, Ifit3b, Ifitm1, Ifnar2, Igfbp5, Iigp1b, Iigp1c,
Il1b, Il1r2, Il4ra, Iqgap2, Irf7, Irgm1, Irgm2, Isx, Itga5, Junb, Kcnj8, Kcnk6, Krt17, Krt23, Lamc2, Laptm5, Lcn2, Lgals3bp, Lgals9, Lgmn, Lilrb4a, Lilrb4b, Lpo, Lrg1, Lrrc25,
Ly6a, Ly6c1, Ly6m, Ly86, Lypd8l, Lyz2, Mab21l2, Madcam1, Meis2, Mfsd2a, Mgat4c, Mgp, Mir145a, Mir29c, Mlkl, Mmp3, Mpeg1, Mrc1, Ms4a4a, Ms4a4c, Ms4a6b, Ms4a6c, Ms4a6d, Ms4a7, Msn,
Msr1, Mt2, Muc1, Mustn1, Nampt, Nexn, Nfil3, Nos2, Npl, Nr4a1, Nt5c1a, Oasl2, Osmr, Pcp4l1, Pde9a, Pdpn, Penk, Pfkfb3, Phf11d, Phlda1, Pilra, Pip4k2a, Pla2g2a, Pla2g7, Plat,
Plaur, Pld4, Plek, Plekho2, Plet1, Plod2, Prps1, Psmb8, Ptafr, Ptk6, Ptpn1, Rab31, Rab8b, Rasl11a, Rdh10, Rdh16, Reg2, Reg3b, Rel, Renbp, Retnlb, Retnlg, Rhoj, Ripk3, Rspo3,
Rtp4, S100a8, S100a9, S1pr1, Saa3, Sbno2, Selp, Serpina3n, Serping1, Sfn, Sfrp1, Sgk2, Sirpa, Slc10a4, Slc10a6, Slc13a2, Slc15a3, Gda, Slc51b, Slc5a3, Slc5a9, Slfn2, Slfn4, Slpi, Smim3,
Smox, Socs3, Xdh, Sphk1, Spi1, Spon2, Sppl2a, Sprr1a, Srgn, Sst, St8sia5, Stab1, Stat1, Steap4, Stk40, Stom, Tac1, Tap1, Tc2n, Tgfbr3, Tgm2, Tgtp1, Thbs1, Tifa, Timp1,
Tlr13, Tlr7, Tmc5, Tmem139, Tnc, Tnf, Tnfaip2, Tnfaip6, Tnfrsf1a, Tnfrsf1b, Tnip3, Trafd1, Trim15, Trim30a, Trim31, Trim40, Tspan4, Ttc22, Tubb3, Tubb6, Tyrobp, Uchl1, Usp18, Vcam1, Vip,
Wfdc17, Wfdc18, Zbp1, Zc3h12a, Zdhhc13

Down-regulated or lower (245):
2310079G19Rik Aadac Ace2 Acer1 Acly Acsf2 Acsl3 Acsm3 Acss2 Add3 Ahcy Akr1c14 Aldh1b1 Aldob Ano1 Aqp11 Aqp8 Atoh1 Aurka Aurkb Axin2 BC021891 Best2 Birc5 Bnipl
Bub1b Cabcoco1 Cbs Ccna2 Ccnb1 Ccnb2 Ccnf Cd177 Cd200l1 Cda Cdc20 Cdca2 Cdca3 Cdca7 Cdca8 Cdk1 Cdkn3 Cdo1 Cenpa Cenpf Cenpk Cenpp Cenpw Ces1e Ces1f
Ces2g Cftr Chdh Cip2a Cldn2 Cmss1 Coq8a Cox7a1 Cpm Cps1 Csad Csrp2 Csta2 Cth Cyp2c55 Cyp2c67 Cyp2c68 Cyp2d26 Cyp2f2 Cyp2s1 Cyp2w1 Cyp39a1 D17H6S56E-5 Dbp Dctd
Defb45 Dio1 Dkc1 Dnah8 Dpp4 Dtl Ect2 Ephb3 Exph5 Fabp6 Fam13a Fbxo5 Fgfr3 Fmo5 Fut9 Gal3st1 Galm Gjb3 Gjb4 Gjb5 Gm15401 Gsta3 Gsta5 Gstm1 Gstm2
Gstm3 Gstm6 Guca2b Gvin-ps3 Gvin1 H1f1 H1f5 H2bc3 Hao2 Hes1 Hexb Hhip Hid1 Hmcn1 Hmgb2 Hoxa9 Htr4 Hunk Idi1 Igkv1-135 Il15 Impdh2 Itih2 Kazald1 Kcne3
Kcnn4 Kcnq1 Rbp2 Kif11 Kif20b Kif22 Kif23 Kif2c Klf12 Klk15 Knstrn Kyat1 L1cam Ldlrad3 Lgals12 Mad2l1 Mastl Mcc Mcm5 Mcm6 Mecr Melk Methig1 Mki67 Mkx
Mlxipl Mpzl2 Mthfd1 Mvd Myb Naaladl1 Ncapd2 Ncapg Ncaph Ndc80 Neil3 Nek2 Nipsnap1 Nox1 Npy1r Nusap1 Nxpe2 Pbk Pccb Pck1 Pclaf Pde7a Pdzd7 Pkp1 Plch2
Plk1 Pm20d1 Pmf1 Prc1 Prim1 Qtrt1 Rab15 Racgap1 Rangrf Rapgefl1 Reg4 Retsat Rnf186 Rnf32 Rnf43 Rrm1 S100g Sack1b Scd2 Selenoh Sema5a Serinc5 Sh3rf2 Shcbp1 Shmt1
Slc12a2 Slc17a4 Slc20a1 Slc22a1 Slc34a2 Slc35f2 Slc39a5 Slc44a3 Slc5a1 Smoc2 Smpx Snord118 Sord Spc24 Spc25 Sstr1 St6galnac2 Stmn1 Sult1a1 Sult1c2 Tacc3 Tcaf2 Timp4 Tinag Tmeff1
Tmem117 Tmprss13 Tns4 Top2a Tpx2 Trpv6 Tspan12 Tspan33 Tst Ttk Ttll6 Ttr Ube2c Ugt2b34 Ugt2b35 Uhrf1 Vdr Wee1 Rad51 Zan
